Organism: Homo sapiens
Source: Enrichr library LINCS L1000 Chem Pert
Set type: genes differentially expressed after treatment with a drug or compound
Resource: https://clue.io/

Up-regulated or higher (16):
- ARHGAP35 (Rho GTPase activating protein 35)
- DNAH17 (dynein axonemal heavy chain 17)
- ZW10 (zw10 kinetochore protein)
- HSPA8 (heat shock protein family A (Hsp70) member 8)
- GNG11 (G protein subunit gamma 11)
- LOX (lysyl oxidase)
- ADARB1 (adenosine deaminase RNA specific B1)
- CALML4 (calmodulin like 4)
- CCT8 (chaperonin containing TCP1 subunit 8)
- MAPKBP1 (mitogen-activated protein kinase binding protein 1)
- RAB3GAP1 (RAB3 GTPase activating protein catalytic subunit 1)
- DIAPH2-AS1 (DIAPH2 antisense RNA 1)
- DNAH3 (dynein axonemal heavy chain 3)
- KIF2A (kinesin family member 2A)
- FBXW10B (F-box and WD repeat domain containing 10B)
- SEC63 (SEC63 protein translocation regulator)

Down-regulated or lower (56):
- AASS (aminoadipate-semialdehyde synthase)
- ADGRE5 (adhesion G protein-coupled receptor E5)
- ALOX5AP (arachidonate 5-lipoxygenase activating protein)
- ARHGAP25 (Rho GTPase activating protein 25)
- ASPN (asporin)
- BABAM2 (BRISC and BRCA1 A complex member 2)
- BET1 (Bet1 golgi vesicular membrane trafficking protein)
- CA14 (carbonic anhydrase 14)
- CALM1 (calmodulin 1)
- CASKIN2 (CASK interacting protein 2)
- CCDC91 (coiled-coil domain containing 91)
- CD4 (CD4 molecule)
- CEP135 (centrosomal protein 135)
- CEP68 (centrosomal protein 68)
- CLU (clusterin)
- CNOT6 (CCR4-NOT transcription complex subunit 6)
- CREB1 (cAMP responsive element binding protein 1)
- CRIPT (CXXC repeat containing interactor of PDZ3 domain)
- CSGALNACT2 (chondroitin sulfate N-acetylgalactosaminyltransferase 2)
- CTNNA1 (catenin alpha 1)
- DDX5 (DEAD-box helicase 5)
- DEFB1 (defensin beta 1)
- DIAPH1 (diaphanous related formin 1)
- DICER1 (dicer 1, ribonuclease III)
- DKFZP547G183
- DLEC1 (DLEC1 cilia and flagella associated protein)
- EAF2 (ELL associated factor 2)
- ENSA (endosulfine alpha)
- ERLIN1 (ER lipid raft associated 1)
- ETF1 (eukaryotic translation termination factor 1)
- FAM163A (family with sequence similarity 163 member A)
- GYS1 (glycogen synthase 1)
- IGF2R (insulin like growth factor 2 receptor)
- IGFBP1 (insulin like growth factor binding protein 1)
- ILK (integrin linked kinase)
- ITGB3BP (integrin subunit beta 3 binding protein)
- MIA2 (MIA SH3 domain ER export factor 2)
- MVB12B (multivesicular body subunit 12B)
- NABP2 (nucleic acid binding protein 2)
- NMT1 (N-myristoyltransferase 1)
- NOP14-AS1 (NOP14 antisense RNA 1)
- NRIP3 (nuclear receptor interacting protein 3)
- NRSN2 (neurensin 2)
- NRTN (neurturin)
- NTRK2 (neurotrophic receptor tyrosine kinase 2)
- P2RY14 (purinergic receptor P2Y14)
- P2RY2 (purinergic receptor P2Y2)
- PARD3 (par-3 family cell polarity regulator)
- SUB1 (SUB1 regulator of transcription)
- TM9SF1 (transmembrane 9 superfamily member 1)
- TOX4 (TOX high mobility group box family member 4)
- ZNF783 (zinc finger protein 783)
- ZNF79 (zinc finger protein 79)
- ZNHIT2 (zinc finger HIT-type containing 2)
- ZNHIT3 (zinc finger HIT-type containing 3)
- ZNHIT6 (zinc finger HIT-type containing 6)

Gene set: CPC014 A375 6H-gr-236-10.0
